BRD-K18518344_Digitoxigenin_MCF7_6.0_h_10.0_um
Homo sapiens, Harmonizome dataset LINCS L1000 CMAP Signatures of Differentially Expressed Genes for Small Molecules

Set type: small molecule perturbation
Association: gene-small molecule associations by differential expression of gene following small molecule perturbation
Measurement: gene expression by L1000 assay

Increased expression (72):
IER3, AEBP1, AZGP1, NPC1, ZFP36, TSKU, EZR, STC1, ATF3, ID4, FBLN1, FASN, MALL, SIK1, 1060P11.3, KAT6A, NFKBIA, CD55, NXN, H2BC8, H1-10, RBP4, FOSB, CCN1, RGCC,
TXNIP, FGF13, SCGB1A1, DUSP4, IGF2BP3, TF, TFAP2C, SWAP70, SOX4, ARG2, FN1, JUN, CRIM1, TGFBR3, INSIG1, KLF6, PAWR, FOXO1, SINHCAF, ZFP36L1, NEDD9, H1-2, HEG1, SPEN, SAT1,
WEE1, LRRC15, CCN2, ACSL1, CLEC5A, ADM, SFRP1, LAMP3, AREG, AKR1C2, EGR1, TCF7L2, CITED2, IL6, CYP1B1, FGFR3, HES1, ENAH, PPP1R15A, HLA-G, CYP1A1, DUSP1

Decreased expression (47):
ADD3, AMZ2, APPBP2, ATMIN, C6orf62, C8orf33, CA2, CANT1, CBR3, CCND2, CDKN2C, CMC4, CSK, CX3CR1, DNAJB2, EIF5, FAR2, FUT8, HSPA8, IGKV1-5, IGLJ3, IGLV2-23, MAT2A, MOCS2, MRPL15,
NREP, PDGFA, PLAT, PLGRKT, POLG2, PRKACB, PSMD10, RRAGD, RRS1, SLC37A4, SPRY2, SRSF7, THYN1, TMEM176A, TMEM176B, TMX4, TPBG, TSEN2, UTP14A, VCAM1, XBP1, ZNF32
